Organism: Homo sapiens
Source: Harmonizome dataset LINCS L1000 CMAP Signatures of Differentially Expressed Genes for Small Molecules
Set type: small molecule perturbation
Association: gene-small molecule associations by differential expression of gene following small molecule perturbation
Measurement: gene expression by L1000 assay

Increased expression (21):
- AARS1 (alanyl-tRNA synthetase 1)
- CTH (cystathionine gamma-lyase)
- DDIT4 (DNA damage inducible transcript 4)
- GARS1 (glycyl-tRNA synthetase 1)
- GDF15 (growth differentiation factor 15)
- KYNU (kynureninase)
- MTHFD2 (methylenetetrahydrofolate dehydrogenase (NADP+ dependent) 2, methenyltetrahydrofolate cyclohydrolase)
- PCK2 (phosphoenolpyruvate carboxykinase 2, mitochondrial)
- PDCD4 (programmed cell death 4)
- PHGDH (phosphoglycerate dehydrogenase)
- PLAAT3 (phospholipase A and acyltransferase 3)
- PRNP (prion protein (Kanno blood group))
- PSAT1 (phosphoserine aminotransferase 1)
- SLC39A8 (solute carrier family 39 member 8)
- SLC7A11 (solute carrier family 7 member 11)
- SRC (SRC proto-oncogene, non-receptor tyrosine kinase)
- TBC1D4 (TBC1 domain family member 4)
- TCIM (transcriptional and immune response regulator)
- TFPI (tissue factor pathway inhibitor)
- TRIB3 (tribbles pseudokinase 3)
- YARS1 (tyrosyl-tRNA synthetase 1)

Decreased expression (13):
GPNMB, CCND2, DKK3, NFATC3, TIMP3, CRELD2, PEG10, 1060P11.3, ZNF395, IGFBP3, GRB7, PBX3, CNN3

Set: BRD-A09472452_flecainide_PC3_24.0_h_10.0_um
